PRR7
Homo sapiens, CM4AI KOLF21J CRISPRi Gene Perturbation Atlas, Harmonizome

Up-regulated genes (199):
ABCA8, ABCG5, ACKR1, ACTL6B, ADAM29, ADGRA1, ADH1B, ANKRD33, ANXA13, AOX1, APOBEC3A, ARL10, ATOH7, ATP6V0D2, AZGP1, BMP3, BTBD8, C13orf42, C1QTNF1, C20orf144, CCDC9, CCR4, CD5, CFAP276, CFAP47,
CHIT1, CHRNG, CIMAP1C, CIMIP7, CLDN5, CLEC18B, CLEC5A, CLRN2, CNKSR1, CPA3, CSAG2, CSNK2A2IP, CTAG2, CYSLTR1, DAPP1, DMBT1, DMRTB1, DRC7, DSG1, DUXB, EFCAB3, ELF3, ENO2, ENPP6, ENTPD7,
EPS8L2, FAM240A, FBXL8, FCRLA, FGF10, FHL5, GABRA6, GALNT15, GAR1, GCNT3, GLT6D1, GLUD2, GLYAT, GML, GPR61, GRAPL, GSC, GSG1L2, GUSB, HAL, HCRTR1, HIGD2B, HK3, HORMAD1, HTD2,
IDH3G, IL1B, INSRR, ISLR, ITGA8, ITGB4, ITGBL1, IWS1, KAZN, KCNJ15, KHDC1L, KNG1, KYAT3, LONP2, LPA, LRRC10B, LRRC25, LRRC55, LRRC61, LY96, MAGEB17, MAGED4, MFSD8, MS4A12, MSANTD1,
MSRB1, MUC17, MUC6, MYL9, NAB1, NCF1, NEUROG3, NHLRC1, NIM1K, NIPSNAP3A, NLRP10, NOTCH3, NPIPA8, NPIPB8, NPY2R, NRN1, NUTM2F, ODF4, OOSP4B, OR11A1, OR52H1, OR52N4, OR5B3, OTX2, PADI1,
PCDHA7, PCDHGB5, PNMA6F, POTEI, PPA1, PRF1, PRR33, PRRG2, PSG8, PTAFR, PTBP2, PTH, PTPN20, PYCR2, RASSF6, RBM39, RIIAD1, RNASE9, RNF222, RO60, RSPH10B2, S100G, SAMD10, SBSN, SCGB3A1,
SCNN1G, SELP, SEPTIN14, SH3TC2, SHCBP1L, SIRPB2, SLC17A8, SLC27A6, SLC38A3, SMIM22, SMIM36, SMYD4, SPAG8, SPATA25, SPI1, SST, SSTR5, STAP1, SYNE3, SYSRN, SYT16, TADA2A, TAF9B, TCAF2, TDRD9,
TEKTL1, TEX55, TGFB3, THBD, TIGIT, TIPARP, TMEM115, TMEM71, TPH1, TRIB2, TRIM77, TTC9B, TTLL8, TYR, VXN, WDR87, WNT10B, XKR3, ZAR1, ZNF239, ZNF449, ZNF493, ZNF529, ZSCAN22
